TSNAX
Homo sapiens, CM4AI KOLF21J CRISPRi Gene Perturbation Atlas, Harmonizome

Up-regulated genes (235):
COL3A1 CDH10 TBXA2R UTS2R RBMXL2 MPC1 HLF SHKBP1 RUFY4 CD5 TIGD3 COL19A1 AMN GNAT2 WDR47 GAGE10 SPDYE6 PAICS ABCC11 CYP3A43 NDUFB6 DUSP9 ZNF365 GOLGA8H TMEM119
ZBED6 TGM4 SLC39A12 BARHL2 ZDHHC5 PLCD3 CIMAP2 NCAPG DRC5 ARPC5 ZC2HC1B SLC13A1 SERPINA5 PPP1R14D SCNN1D DUSP13B IPO9 TGM3 NHLRC1 TLR6 RTL10 SLC7A13 GPD1 ZNF429 TMPRSS7
AGBL4 WFDC11 CASP4 AMHR2 SLC39A5 GIPC3 INSL6 PTH1R PCDHGB2 CTAGE1 CATIP FAM131C RFPL3 HLA-G DYNLRB2 OXT AGAP6 SAMD5 TEX12 MCCD1 KIF12 KCNJ9 MYH8 OR2T8 MTUS1
MOG FAM246C ADAM29 HEPHL1 F2 PRDM6 TYROBP PF4V1 SVOPL TMEM45B PLAU P2RY13 ALB LYG1 CBX5 CENPN FLOT1 FAM240A MAGEA12 BTNL8 TTC16 SULF1 CD80 TTC22 TRPM5
RGS11 RFPL2 BSPH1 ACSL5 DCT TDRD6 CASP8 CHIT1 UBQLN2 DGCR6 CCT3 FAM228A MAL2 EFCAB9 CNGA3 PDE4DIP ZNF10 ARHGDIG C9orf57 CLEC18B CXCL16 WFDC9 SIRT2 FAM180A LOC112694756
KRT13 ISG15 RTL5 CD19 PPP1R26 CRYGA TMPRSS6 NMRAL1 NIF3L1 GNL2 SLC9C2 MAGEB1 BSX C17orf114 ITGAD LOC107986837 OR51I2 RBM34 OSBPL7 LGALS9B SLC23A3 MUC5B CX3CL1 PCDHA13 TBX22
RTP4 TMEM176B TCEAL4 NPFF TPTE2 IRF5 PTGER2 MRPL12 ATL3 TCAP DYNAP NPC1 CDHR5 DTL CEACAM21 FCGR2A MARCHF9 LY6G5C SHOX S100B C9orf72 CRYBA4 AJM1 GSTT2 NPIPB8
NSUN3 PNLIPRP1 EPHB3 HSPB2 CTF1 RRH MACROD1 CLCA2 POLR1B LTK LRRC26 ANGPTL6 PCCA GPR22 GALNT5 MEIKIN MRPS14 AIMP2 GAL3ST2 CIMIP4 RHCG PPBP WDR46 H3C13 SP140L
GDF6 LSR HES2 HHLA2 CEP295NL AQP7 GNA12 ASCL5 FGF10 NPAS4 CD22 KLHDC7B NKX6-2 LINGO3 SLC26A9 CD8B2 HPR KCNN4 NUDT21 STAT5A AQP8 CHPT1 ZDHHC11B NPIPB9 PAX8
SLC6A12 CHL1 F5 CCNF STOML1 RIF1 ARHGAP17 CES3 RILPL1 OSTN
